CPC007 MCF7 24H-ncgc00183247-01-10.0
Homo sapiens, Enrichr library LINCS L1000 Chem Pert

Set type: genes differentially expressed after treatment with a drug or compound
Resource: https://clue.io/

Up-regulated or higher (26):
ADH5, CEP68, CTRB2, DRD1, DTX2, ENSA, ID3, ID4, IER3IP1, IL22RA1, INF2, ING1, ITGA5, ITGA8, KLK13, MAP2K7, MIA2, MLN, MTMR2, OR10J1, PPFIBP2, PPIA, PRR14, SNCA, TBC1D1,
TM4SF1

Down-regulated or lower (17):
CASP10 CCR3 CYP20A1 DENND3 DSP DUS2 ELK4 PLS1 TM9SF3 YJU2B ZC2HC1C ZPBP ZRSR2 ZSCAN12 ZSCAN16 ZYX ZZEF1
